Gene list: CPC006 NCIH596 6H-dl-pdmp-64.0
Species: Homo sapiens
Database: Enrichr library LINCS L1000 Chem Pert
Set type: genes differentially expressed after treatment with a drug or compound
Resource: https://clue.io/

Up-regulated or higher (74):
TJAP1, AGRN, XK, ARHGAP19, CCL19, BDH2, CPOX, BATF, DMPK, CCL25, PPIA, DENR, CRBN, CHRDL1, UBR7, NALF2, CEP76, KAT8, CACYBP, CALU, C2CD5, ARHGAP28, NPAS1, NFIB, GDI2,
PTK2B, C5, EAF2, SFRP1, PHKB, GNL3L, CA12, HDGFL3, ID4, ING1, NCR3, DKK3, MTMR7, HHLA1, OGT, PPFIBP2, CTAG2, CDC20, CNOT6, CBFA2T2, CPNE6, PPARG, DNMT1, GAR1, BIRC2,
MAP2K2, TAF4, CYP2E1, ATP6V1C1, KAT6B, CHRNA9, NAXD, DLGAP4, CCKAR, HEMK1, IGHM, PDHX, ADH5, IFT122, MEAK7, HNRNPH2, BEX4, PLEKHH3, INF2, CRIPT, CREB1, DSG2, ADGRE5, LAPTM4A

Down-regulated or lower (60):
- APMAP (adipocyte plasma membrane associated protein)
- FGA (fibrinogen alpha chain)
- ITM2B (integral membrane protein 2B)
- SNTB2 (syntrophin beta 2)
- EIF4E (eukaryotic translation initiation factor 4E)
- UBE3C (ubiquitin protein ligase E3C)
- HSPH1 (heat shock protein family H (Hsp110) member 1)
- BCAT2 (branched chain amino acid transaminase 2)
- ZNF821 (zinc finger protein 821)
- BTD (biotinidase)
- ABHD2 (abhydrolase domain containing 2, acylglycerol lipase)
- MELK (maternal embryonic leucine zipper kinase)
- LDB3 (LIM domain binding 3)
- HIP1R (huntingtin interacting protein 1 related)
- CGGBP1 (CGG triplet repeat binding protein 1)
- NCK2 (NCK adaptor protein 2)
- TMEM230 (transmembrane protein 230)
- LHX1 (LIM homeobox 1)
- NRSN2 (neurensin 2)
- CD58 (CD58 molecule)
- ST7 (suppression of tumorigenicity 7)
- TWF2 (twinfilin actin binding protein 2)
- CDC14B (cell division cycle 14B)
- APRT (adenine phosphoribosyltransferase)
- TEX41 (testis expressed 41)
- ADAMTS8 (ADAM metallopeptidase with thrombospondin type 1 motif 8)
- CEBPE (CCAAT enhancer binding protein epsilon)
- DCTN3 (dynactin subunit 3)
- ERAP1 (endoplasmic reticulum aminopeptidase 1)
- CNNM3 (cyclin and CBS domain divalent metal cation transport mediator 3)
- BCL2 (BCL2 apoptosis regulator)
- EIF4A1 (eukaryotic translation initiation factor 4A1)
- LINC01565 (long independently transcribed non-coding RNA 1565)
- CAPN6 (calpain 6)
- NRTN (neurturin)
- CREB3L1 (cAMP responsive element binding protein 3 like 1)
- CEP135 (centrosomal protein 135)
- CDK6 (cyclin dependent kinase 6)
- HHEX (hematopoietically expressed homeobox)
- CD40 (CD40 molecule)
- CTRB2 (chymotrypsinogen B2)
- GCAT (glycine C-acetyltransferase)
- ATXN7L1 (ataxin 7 like 1)
- ATG9A (autophagy related 9A)
- AURKA (aurora kinase A)
- ENPP1 (ectonucleotide pyrophosphatase/phosphodiesterase 1)
- AICDA (activation induced cytidine deaminase)
- ZNF83 (zinc finger protein 83)
- PAGR1 (PAXIP1 associated glutamate rich protein 1)
- ZNF783 (zinc finger protein 783)
- ZNF862 (zinc finger protein 862)
- CAPRIN2 (caprin family member 2)
- GSTZ1 (glutathione S-transferase zeta 1)
- CORO1A (coronin 1A)
- ZSCAN18 (zinc finger and SCAN domain containing 18)
- ZNHIT6 (zinc finger HIT-type containing 6)
- HLA-DRA (major histocompatibility complex, class II, DR alpha)
- DPYD (dihydropyrimidine dehydrogenase)
- ZNHIT2 (zinc finger HIT-type containing 2)
- KRT84 (keratin 84)
